Organism: Homo sapiens
Source: Enrichr library LINCS L1000 Chem Pert
Set type: genes differentially expressed after treatment with a drug or compound
Resource: https://clue.io/

Up-regulated or higher (34):
MPP3, SIRT3, CCL25, ADH5, MAIP1, JUN, AGRN, C5, AURKA, FMO2, HSD17B11, ASRGL1, DPYSL4, PIGF, DCAF10, DNAH9, COL8A2, CLCNKB, DR1, AFF1, FFAR2, C2CD5, ASMTL, SLC5A6, SNCA,
TRIM13, ADCY2, IL6ST, ABCC8, COPS8, ATP6V0C, FBXO9, ACAA2, CDH3

Down-regulated or lower (17):
- ATG12 (autophagy related 12)
- CCDC81 (coiled-coil domain containing 81)
- EPS8L1 (EPS8 signaling adaptor L1)
- LMX1B (LIM homeobox transcription factor 1 beta)
- ATOX1 (antioxidant 1 copper chaperone)
- ANK2 (ankyrin 2)
- APOF (apolipoprotein F)
- CLEC16A (C-type lectin domain containing 16A)
- NRG1 (neuregulin 1)
- PSTPIP2 (proline-serine-threonine phosphatase interacting protein 2)
- DNAJC1 (DnaJ heat shock protein family (Hsp40) member C1)
- ADAMTS8 (ADAM metallopeptidase with thrombospondin type 1 motif 8)
- CADM4 (cell adhesion molecule 4)
- NALF2 (NALCN channel auxiliary factor 2)
- ASXL2 (ASXL transcriptional regulator 2)
- SZRD1 (SUZ RNA binding domain containing 1)
- DNAJC4 (DnaJ heat shock protein family (Hsp40) member C4)

Gene list: CPC006 A549 6H-e933505-88.8
